# Lidocaine (hydrochloride)_SW1417

Organism: Homo sapiens
Source: Harmonizome dataset Tahoe Therapeutics Tahoe 100M Perturbation Atlas
Set type: drug perturbation
Association: gene-drug perturbation associations by differential expression of gene following drug perturbation
Measurement: gene expression by RNA-seq

Lidocaine (hydrochloride) perturbation in SW1417 cell line (Tahoe Therapeutics)

Increased expression (100):
DCBLD2, LOC112694756, KRT8, GAPDH, NFAT5, TNFRSF21, CTNNB1, H1-0, NCEH1, MYOF, ANXA2, SERINC5, KRT18, PCLO, MYO1E, SYNE2, ACTN4, CCND1, RALY, ROCK2, STAT1, PERP, KRT20, LDHA, ADAM19,
ACTG1, SMAD3, PABPC1, NEBL, B4GALT5, YWHAZ, CEMIP, FLNA, FAT1, YAP1, RPLP0, OSBPL10, TMEM123, CALM2, VCL, MACC1, EPCAM, NEDD4L, MKI67, EEF2, UBC, CTDSPL, ETV6, EZR, SMURF2,
STT3B, RAD21, SLC20A2, FHL2, EHF, SPTBN1, TRIM2, HSPD1, WWOX, ARL6IP1, NKD1, ARFGEF2, EGFR, IMMP2L, CD9, TMSB4X, ZNRF3, SMAD2, PLSCR1, HSP90AA1, TGFBR2, DSPP, CSE1L, CTNND1, ABTB2,
SQSTM1, YWHAB, TOP2A, FHIT, MAN1A1, MYO10, SLC12A2, KPNB1, RNF213, HSPA8, TEAD1, ASAP1, PARD3B, TOM1L2, PARP14, SOX9, SKAP2, NUCKS1, OXR1, FAM3C, RPL12, CALM1, PATJ, UBE2H, PPP6R3

Decreased expression (100):
PTMA, NDRG1, FNDC3B, RPS6, TMSB10, RPLP2, GOLGA4, SNTB1, GMDS, RPS21, MAML2, TIMP2, KMT2C, TMF1, ZFAND3, JMJD1C, GOLGB1, AGAP1, CCNL1, CDK13, NFIA, RPS19, UBE2E2, BBX, RBM39,
KDM2A, TMEM39A, ARF4, EZH2, HSP90B1, ANKHD1, RPS13, VEGFA, ATP1A4, STC2, RPS17, P4HA1, NCOR2, TXNDC11, FBXO11, PPP1R15A, HM13, DLG1, RRBP1, ESYT2, LENG8, RAB6A, PDIA5, BACH2, P4HB,
COPA, RPL35A, KDM6A, SCAF4, EWSR1, SEC61A1, KMT2E, PTK2, RPS3, VMP1, FAM107B, GULP1, ZMIZ2, CNOT4, SDK1, ZNF148, FOXO1, HNRNPC, PPP3R1, SRPK2, BRD4, DNAJC3, FOXO3, RBM12, GFPT1,
SRSF6, USP36, HNRNPU, PUM2, EIF2AK3, FOSL1, FBXW7, UAP1, PPARG, BRWD1, RPL37A, RPRD1B, UNC13A, SND1, RBM25, SREK1, BIRC6, ANKRD11, RYK, SRP54, CREB3L2, MAX, NRXN1, CHKA, RPS29
